Organism: Homo sapiens
Source: Enrichr library L1000 Kinase and GPCR Perturbations
Set type: genes differentially expressed after knockdown, knockout, mutation or overexpression of the named gene
Resource: https://clue.io/

Up-regulated or higher (300):
ABL2, ACAD8, ACP1, ACSL6, ADAM3A, ADAMTS20, ADRA1B, AGBL3, ALK, AMZ2, ANKRD1, ANKRD34C, ANKRD55, ANP32CP, AP3B2, ARID1A, ASCL2, ATP11B, ATXN3L, BCKDK, BPNT1, BRSK2, BTF3P11, C5AR2, C8G,
CACNB2, CACNB3, CADPS, CAPN10, CAPN2, CASD1, CASP10, CATR1, CCDC121, CCPG1, CHAT, CHRNA10, CLOCK, CNGA3, CNOT4, CNTN2, CNTNAP3B, COPG2IT1, CRHR1, CRISP2, CSNK2A2, CTAG2, CTLA4, CUL7, CYBC1,
DAPK2, DCAF10, DDB1, DELEC1, DIAPH3, DIO1, DKFZP434C153, DNASE2B, EEA1, EFNA2, EIF2AK1, ELOA2, EMSY, EN2, EXOSC1, FAABTP, FAM13C, FBXO5, FBXW10B, FCAR, FCGR1A, FICD, FKBP4, FLJ21369, FLT4,
FOXD3, FOXK2, FRMPD1, FRMPD4, FSHR, GALNT8, GDF15, GFM1, GHRHR, GLI2, GLRA3, GNG3, GNRHR, GPR50, GPR85, GRAP2, GRIK1, GRIN2C, GRK4, GRM2, GSC2, GSN-AS1, GTF2F1, GUCA2B, H4C13,
H4C6, HCN4, HCRTR1, HECW1, HERC2, HES2, HMBOX1, HNRNPC, HOXD12, HSBP1, HSPB1, IDI2-AS1, IFNA5, IFNAR2, IGH, IKBKB, IL27RA, IMPG2, INVS, IPCEF1, IREB2, IRF4, IRF6, ITFG2, ITGB1,
ITGB3, ITPKC, JPH3, KAT8, KDELR3, KDM1A, KIAA0319, KIAA0408, KLF9, LAP3, LINC00328, LINC00588, LOC100170939, LOC100507164, LOC1720, LRRC31, LSM12, LY6G5C, MAFF, MAGEB1, MAGIX, MAP4K3, MATCAP2, MBTPS1, MC3R,
MED25, METTL5, MGAT3, MGAT4C, MGC4859, MINDY2, MIS18BP1, MMP8, MRNIP, MT3, MUSK, MYF5, MYH4, MYO7B, N4BP2L2-IT2, NARF, NDUFA9, NPFF, NR2E3, NR5A1, OCM2, OLA1, OR2W1, OR7A17, OR7E87P,
ORC5, PAPOLB, PART1, PCDHB17P, PDC, PDE6C, PEX6, PF4V1, PHAF1, PIAS1, PKD1L1-AS1, PKD2L2, PLA2R1, PLCH1, PLEKHA1, PMS2P4, PNPLA4, POU6F2, PPARA, PPP4R2, PPY, PRDM9, PRMT8, PRPF40A, PTH,
PTPRN2, PTTG2, PURG, PVT1, RAB9BP1, RAD21L1, RARS2, RASAL2, RBM41, RFPL1, RFPL1S, RFX1, RGR, RHCE, RHD, RNF130, RNF17, RNF19B, RNF32, RPA2, RXFP3, SERGEF, SETD2, SF3B2, SIDT1,
SIVA1, SLC19A4P, SLC20A2, SLC25A21, SLC25A42, SLC29A1, SLC2A11, SLC48A1, SLC68A1, SMG7-AS1, SMPDL3B, SNAPC4, SPATA1, SPATA31F2P, SPOCK3, SRPK2, ST8SIA3, ST8SIA5, STK3, STOML2, TAB1, TAF1B, TAF7L, TAS2R9, TBC1D30,
TBC1D31, TCF12, TCF25, TCP10L, TDRD1, TEX13B, THAP9, THG1L, THPO, TIGD6, TKFC, TMOD3, TNFSF18, TNP2, TOP3B, TOPORS, TRAF3IP3, TRAPPC13, TRMT9B, TRPC5, TSPO2, UBE4B, UBR2, USH2A, VANGL1,
VN1R1, VPS54, VWA8, WASF2, WNT8B, YIPF1, YJU2, ZBED4, ZBTB39, ZFP69B, ZIC4, ZNF16, ZNF214, ZNF280B, ZNF324, ZNF334, ZNF33B, ZNF355P, ZNF551, ZNF571, ZNF674, ZNF7, ZNF81, ZPR1P1, ZXDB

Down-regulated or lower (300):
ABCB8, ABCG4, ABR, ACHE, ADGRA2, ADGRE5, ADM2, ADPRH, AIMP2, ALG12, ALKBH1, ALKBH4, ALPG, AMIGO2, AMOTL2, ANKRD26, AP4S1, API5, ARMH3, ARR3, ASB1, ASPH, ATP6V0A1, AVL9, AVPR1B,
B4GALT2, B4GALT4, BCKDHB, BCL2, BLZF1, BMAL1, BOK, BORCS6, BRF1, BRF2, C11orf68, C1orf50, C2orf42, C6orf47, CACNG1, CALB2, CARD10, CAV3, CCDC9, CCR1, CD24, CD63, CD68, CDC25B, CEND1,
CFAP70, CHRNA4, CHST4, CLBA1, CMKLR1, CNPY4, COA3, COG4, COL4A1, COQ3, COTL1, CPE, CPNE7, CR1, CRX, CTSL, CTSZ, CUL2, CYP3A7, DECR2, DIPK2B, DIS3, DOK4, DPT, DPYSL4,
DTX4, DUSP3, EEF1AKMT2, EIF4EBP1, EIF4G2, ELK1, EMC8, ENDOU, ENOPH1, ENSA, FABP2, FAM66D, FANCC, FCN2, FGF17, FKTN, FLJ11710, FUBP3, FXR1, GBA1LP, GDF2, GEM, GLI1, GLP1R, GLRX3,
GLS2, GNA12, GNRH2, GPATCH2, GPC5, GPKOW, GRTP1, GTF2E1, H3C6, HESX1, HGF, HGFAC, HIC1, HIF1AN, HIGD1A, HLA-DMA, HOXB7, HRH1, HSP90AA1, HSPA9, HTR1A, HUNK, INKA2, INSL6, JPH2,
KCNA10, KCNAB3, KCNC2, KCNJ16, KCTD17, KDM5D, KIF1C, KIR3DX1, KLHDC4, KLKB1, KPNA2, KRT8, KSR1, LCT, LDLR, LGI2, LIMK1, LINC01711, LINC02249, LOC100506571, LOC145678, LOC730227, LOXL2, LPAR1, LPAR4,
LRP5L, LRRC20, LSM1, LYPLA2, MACROH2A2, MAGEL2, MAP3K9, MAPKAP1, MCF2, MEIS2, MGMT, MIR600HG, MRPL28, MTHFR, MTMR8, MTRR, MVB12B, MYOF, MYOG, MYOZ3, N4BP2L1, NAGLU, NCOR2, NECAB3, NENF,
NFATC1, NFIC, NISCH, NIT2, NLRP2, NPAS1, NR1I3, NRP1, NT5M, NUBP2, NUCLEOLIN, OPA1, OR12D2, OR7C2, ORC6, OTUD3, PAICS, PALB2, PAPSS2, PARD3, PCCA, PDCD1, PELP1, PGPEP1, PGRMC1,
PI4K2A, PI4KB, PIN1P1, PNMA2, POFUT2, POLDIP2, POLR2E, POU5F1B, PPIB, PPP1R7, PRELID3A, PRKD1, PRM1, PRPH2, PRR13, PRSS2, PRSS23, PRSS3, PSMA5, PSMB6, PSMD11, PTPA, PXDN, R3HDM4, RAB1B,
RAB29, RAB6A, RAI1, RASA1, RASIP1, RBM34, RBPJL, RCE1, RECQL5, RLIG1, ROBO4, ROS1, SCGB2A1, SELP, SEPTIN9, SGSH, SH2D1A, SHPK, SIRT5, SLAMF7, SLC22A1, SLC25A1, SLC26A1, SLC37A4, SLC3A1,
SLC5A5, SMAD6, SPON2, SQSTM1, SREK1, SSH3, STK25, STXBP2, SULT1C2, SYDE1, TADA2A, TARBP2, TCF15, TEFM, TFEC, TGIF2, TLR6, TM9SF3, TMPO, TNN, TNPO3, TOM1, TRAF6, TRBC2, TRIM3,
TSC22D2, TSPAN12, TYRO3, U2AF2, UBE2V2, UBL4A, UCHL3, URM1, UTP20, VDAC1, VIPAS39, VPS26C, VPS35, VPS8, VSX1, XPO4, ZBP1, ZEB2, ZFTA, ZMAT4, ZNF107, ZNF280A, ZNF329, ZNF358, ZNF385D

Gene list: F2RL1 knockdown 96h A549
